# CPC006 SW620 6H-BRD-K89329876-40.0

Organism: Homo sapiens
Source: Enrichr library LINCS L1000 Chem Pert
Set type: genes differentially expressed after treatment with a drug or compound
Resource: https://clue.io/

Up-regulated or higher (58):
- ACAT2 (acetyl-CoA acetyltransferase 2)
- ACOX3 (acyl-CoA oxidase 3, pristanoyl)
- ADRB2 (adrenoceptor beta 2)
- AGAP2 (ArfGAP with GTPase domain, ankyrin repeat and PH domain 2)
- AKR1C3 (aldo-keto reductase family 1 member C3)
- AP1M2 (adaptor related protein complex 1 subunit mu 2)
- ARPC2 (actin related protein 2/3 complex subunit 2)
- ASPN (asporin)
- ATG9A (autophagy related 9A)
- ATP6V0E1 (ATPase H+ transporting V0 subunit e1)
- ATP8A1 (ATPase phospholipid transporting 8A1)
- B9D2 (B9 domain containing 2)
- BABAM2 (BRISC and BRCA1 A complex member 2)
- BACE2 (beta-secretase 2)
- BDH2 (3-hydroxybutyrate dehydrogenase 2)
- BTF3 (basic transcription factor 3)
- CALM1 (calmodulin 1)
- CCHCR1 (coiled-coil alpha-helical rod protein 1)
- CDK19 (cyclin dependent kinase 19)
- CFLAR (CASP8 and FADD like apoptosis regulator)
- CIRBP (cold inducible RNA binding protein)
- CISD1 (CDGSH iron sulfur domain 1)
- CLCA2 (chloride channel accessory 2)
- CNNM3 (cyclin and CBS domain divalent metal cation transport mediator 3)
- CNOT8 (CCR4-NOT transcription complex subunit 8)
- COG7 (component of oligomeric golgi complex 7)
- CPNE3 (copine 3)
- CREB3L1 (cAMP responsive element binding protein 3 like 1)
- DNAI2 (dynein axonemal intermediate chain 2)
- EBP (EBP cholestenol delta-isomerase)
- FCHO1 (FCH and mu domain containing endocytic adaptor 1)
- GJA5 (gap junction protein alpha 5)
- IL16 (interleukin 16)
- IL27RA (interleukin 27 receptor subunit alpha)
- IPO9 (importin 9)
- ITCH (itchy E3 ubiquitin protein ligase)
- KCND3 (potassium voltage-gated channel subfamily D member 3)
- LHCGR (luteinizing hormone/choriogonadotropin receptor)
- LILRB3 (leukocyte immunoglobulin like receptor B3)
- MAPKAPK2 (MAPK activated protein kinase 2)
- METRN (meteorin, glial cell differentiation regulator)
- MLN (motilin)
- MRPS16 (mitochondrial ribosomal protein S16)
- NOP16 (NOP16 nucleolar protein)
- NPEPL1 (aminopeptidase like 1)
- PCMT1 (protein-L-isoaspartate (D-aspartate) O-methyltransferase)
- PGAM1 (phosphoglycerate mutase 1)
- PIN1 (peptidylprolyl cis/trans isomerase, NIMA-interacting 1)
- PKLR (pyruvate kinase L/R)
- RAB11FIP2 (RAB11 family interacting protein 2)
- RAI14 (retinoic acid induced 14)
- REEP4 (receptor accessory protein 4)
- REEP5 (receptor accessory protein 5)
- RPA1 (replication protein A1)
- RPS6KB1 (ribosomal protein S6 kinase B1)
- RREB1 (ras responsive element binding protein 1)
- TICAM1 (TIR domain containing adaptor molecule 1)
- WNT7A (Wnt family member 7A)

Down-regulated or lower (29):
ALDH3B1, APOC4, ATOSB, ATP2A3, ATP6V1E1, BRAP, BRCA2, CAPNS1, CASP10, CDK16, CDKN2D, DNAJB1, ERG, FGA, HADHA, HLA-DRA, KLK13, LAMA2, LOC1720, LOC644450, NALF2, NPAS2, NPRL3, OGDH, PNLIPRP2,
PPP6R1, RARB, SHTN1, ZNF10
